Set: CPC004 HEPG2 6H-ro 31-8220 mesylate-10.0
Species: Homo sapiens
Database: Enrichr library LINCS L1000 Chem Pert
Set type: genes differentially expressed after treatment with a drug or compound
Resource: https://clue.io/

Up-regulated or higher (72):
AAGAB, ADAMTS8, AGER, AKAP13, ALDH9A1, ALDOA, ALMS1, ANAPC5, ARHGAP19, ASAP2, BAHCC1, BBIP1, BRIX1, C10orf95, CAMK2B, CASP1, CBLB, CCDC181, CDK10, CDKN1C, CELF1, CFLAR, CHCHD7, CHRNA2, CLCNKB,
CLEC1B, COCH, CUL5, DBP, DICER1, DOK4, DTNA, ECEL1, EPS8L2, FBLN2, FRMPD1, GABRP, GHR, GZMK, HAT1, HAVCR1, HCRTR2, HTR5A, HUS1, IFNA10, INF2, ITGA8, KAZN, KCND3, KIF22,
KRT31, LOX, MAPRE3, MPP3, NR3C1, NR3C2, PODNL1, PPP1R7, PSMA7, RPP38, SEC63, SGF29, SNRPD3, TCF3, TGFB2, TP53AIP1, WSB1, YWHAH-AS1, ZNF512B, ZNF787, ZNHIT3, ZNHIT6

Down-regulated or lower (149):
DNAI2, DPYD, CSPP1, CACNB1, PKD1L1-AS1, DAG1, FBXL12, RXYLT1, ABCF1, GNG11, INPP1, ACO1, CHI3L1, WASHC5, CENPC, HMG20B, GTF2E2, AQR, ACAP1, RFPL2, CREB3L1, AQP1, CBR3, DSG2, NREP,
CASP3, KLHL21, PHGDH, HOXD1, EIF3M, SGCB, GATA3, DCN, ACAT1, TOMM70, CD163, GFAP, PTPRK, C6orf62, APEH, ANGPTL2, BSPRY, APOC4, ST7, CHRNA5, CYP4A11, DNAJC4, CCL5, METRN, BMS1,
MELK, ICAM1, ASPHD1, CRYZ, SLC25A14, PPAT, SYNGR3, ABCA5, YKT6, PRDX6, ICAM3, CALCOCO1, DDB2, TSR3, APOE, USP6NL, COPZ2, DAXX, ADCY10, ANKRD55, ABR, GYG2, SYPL1, JMJD6, CDK18,
NNT, PLOD2, CCND3, HFE, CARMIL1, FAM13A, STAT3, SMNDC1, FPR3, EIF4E2, NOP16, CBFB, EML3, HEG1, ANXA5, CCNL1, GNA12, DKC1, ADAMTSL3, PSMD2, EED, IGHM, CCHCR1, HMBS, CYLD,
TMCO1, AKAP13, JADE2, CCKBR, ADAMTS2, WASHC3, FOXA2, ABCA6, ZNF586, AUH, BNC2, ARID5B, IGSF9B, DNAH17, MNAT1, SKIC2, PRB1, DHX9, ARRB2, AP3S2, CLPTM1, DSN1, GMFB, ARHGAP32, OXA1L,
USP14, HIF1AN, HSPH1, ARHGAP25, DLEC1, ADSL, CCT8, AUP1, SIKE1, APPBP2, ARL4D, ATP6AP2, LINC00652, BTG3, CRBN, EIF4EBP2, RPL18, APOO, IQGAP1, RHOV, ACO2, HROB, RAB3GAP1, NRG1
